Gene list: LJP006 MCF7 24H-palbociclib-3.33
Species: Homo sapiens
Database: Enrichr library LINCS L1000 Chem Pert
Set type: genes differentially expressed after treatment with a drug or compound
Resource: https://clue.io/

Up-regulated or higher (58):
SERPINB6, AKAP12, CFD, MXRA5, ALDH1A3, AZGP1, STS, FEZ1, CXCL8, BEX4, MAOA, ITGA6, CD36, CTSE, MT1E, PTHLH, PGGHG, FABP4, TRDV3, STC1, CAV1, CHRDL1, TRD, PIP, DDIT4,
GPRC5A, PTGS2, RCN1, SPATA20, LAMB3, SRPX, SFTPB, SLC6A14, AREG, PLA2G2A, ADAMTS1, XIST, ADIRF, STN1, CEACAM6, CCNG2, STEAP1, WDR45, TSPAN1, GALNT7, HLA-DQA1, KYNU, NRN1, MAST4, ITPR1,
RAB9A, MEF2C, BIK, TFF1, AMIGO2, MMP7, APOD, GOLGA8B

Down-regulated or lower (111):
ANP32E, ARL6IP1, ASF1B, ASPM, AURKA, BIRC5, BRCA1, CA12, CCNA2, CCNB2, CCNF, CD24, CDC20, CDC25A, CDC6, CDCA4, CDCA8, CDK1, CDKN3, CDT1, CENPA, CENPF, CENPU, CEP55, CHI3L1,
CKS1B, CLU, DBF4, DDX3Y, DEK, DLGAP5, DNAJC9, DTL, ESPL1, EZH2, FANCI, FEN1, FGFR3, FOXM1, GGH, GINS1, GINS2, GTSE1, H2AX, H2AZ2, H4C3, HELLS, HJURP, HMGB1, HMGB2,
HMMR, IDH2, KIF11, KIF14, KIF15, KIF18B, KIF20A, KIF4A, LIG1, LMNB1, MCM2, MCM4, MCM5, MELK, MKI67, MYB, MYBL2, NCAPG2, NCAPH, NDC80, NEK2, NUSAP1, PBK, PCLAF, PCNA,
PHGDH, PLK1, POLE2, PRC1, PSIP1, PTMA, PTTG1, PUF60, RFC2, RFC3, RFC4, RNASEH2A, RRM1, RRM2, SCGB1D2, SCGB2A1, SMC2, SMC4, SPDL1, STMN1, SUV39H1, TACC3, TMEM97, TMPO, TOP2A,
TPX2, TRMT5, TUBA4A, TUBB, TUBB4B, TYMS, UBE2C, UBE2S, USP7, YKT6, ZWINT
